BA-71-BE32_0.01uM
Homo sapiens, Harmonizome dataset NIBR DRUG-seq U2OS MoA Box Gene Expression Profiles

Dose=0.01uM, Sad-448, Cannabinoid CB1 Agonists;Cannabinoid CB2 Agonists targeting CNR1 (Novartis, 9828471)

Link: https://pubchem.ncbi.nlm.nih.gov/compound/9828471
Set type: drug perturbation
Association: gene-drug perturbation associations by differential expression of gene following drug perturbation
Measurement: gene expression by RNA-seq

Increased expression (4):
FKBP1A, GAPDH, TUBB6, MAGED1

Decreased expression (2):
- UQCC2 (ubiquinol-cytochrome c reductase complex assembly factor 2)
- TPMT (thiopurine S-methyltransferase)
